AD-93-VC77_1uM
Homo sapiens, Harmonizome dataset NIBR DRUG-seq U2OS MoA Box Gene Expression Profiles

Dose=1uM, 4-(1-((1-Naphthyl)methyl)benzimidazole-2-ylthio)butyric acid, Known Chymase inhibitor targeting CMA1 (Novartis, 10270889)

Link: https://pubchem.ncbi.nlm.nih.gov/compound/10270889
Set type: drug perturbation
Association: gene-drug perturbation associations by differential expression of gene following drug perturbation
Measurement: gene expression by RNA-seq

Increased expression (1):
TMEM258

Decreased expression (1):
SNN
